Gene set: GSE212330 1 V 2 AZACITIDINE HUMAN
Species: Homo sapiens
Database: Enrichr library RummaGEO DrugPerturbations 2025
Study: GSE212330
Set type: genes differentially expressed after treatment with a drug or compound
Resource: https://rummageo.com/

Up-regulated or higher (14):
- CXXC1 (CXXC finger protein 1)
- GPR141 (G protein-coupled receptor 141)
- ERV3-1 (endogenous retrovirus group 3 member 1, envelope)
- CD36 (CD36 molecule (CD36 blood group))
- SEMA3C (semaphorin 3C)
- NAV3 (neuron navigator 3)
- TMEM71 (transmembrane protein 71)
- ANO1 (anoctamin 1)
- POU4F1 (POU class 4 homeobox 1)
- AKR1C3 (aldo-keto reductase family 1 member C3)
- NME8 (NME/NM23 family member 8)
- ZNF117 (zinc finger protein 117)
- MTUS1 (microtubule associated scaffold protein 1)
- CREB3L3 (cAMP responsive element binding protein 3 like 3)
